Organism: Homo sapiens
Source: Harmonizome dataset LINCS L1000 CMAP Signatures of Differentially Expressed Genes for Small Molecules
Set type: small molecule perturbation
Association: gene-small molecule associations by differential expression of gene following small molecule perturbation
Measurement: gene expression by L1000 assay

Increased expression (49):
- DDX3Y (DEAD-box helicase 3 Y-linked)
- ADH1B (alcohol dehydrogenase 1B (class I), beta polypeptide)
- AGR2 (anterior gradient 2, protein disulphide isomerase family member)
- MMP1 (matrix metallopeptidase 1)
- ATF3 (activating transcription factor 3)
- TSC22D3 (TSC22 domain family member 3)
- ACKR3 (atypical chemokine receptor 3)
- EIF1AY (eukaryotic translation initiation factor 1A Y-linked)
- APOD (apolipoprotein D)
- SFTPA2 (surfactant protein A2)
- AQP3 (aquaporin 3 (Gill blood group))
- SEL1L3 (SEL1L family member 3)
- TFF3 (trefoil factor 3)
- TSPAN3 (tetraspanin 3)
- SELENOP (selenoprotein P)
- TSPAN8 (tetraspanin 8)
- RAP1GAP (RAP1 GTPase activating protein)
- SCD (stearoyl-CoA desaturase)
- TSPAN13 (tetraspanin 13)
- SLC44A4 (solute carrier family 44 member 4)
- ST6GALNAC2 (ST6 N-acetylgalactosaminide alpha-2,6-sialyltransferase 2)
- ALDOC (aldolase, fructose-bisphosphate C)
- H2BC8 (H2B clustered histone 8)
- RPS4Y1 (ribosomal protein S4 Y-linked 1)
- SFTPB (surfactant protein B)
- LDLR (low density lipoprotein receptor)
- MS4A4A (membrane spanning 4-domains A4A)
- AQP1 (aquaporin 1 (Colton blood group))
- SERPINA1 (serpin family A member 1)
- MAP7 (microtubule associated protein 7)
- TFF1 (trefoil factor 1)
- GRIA2 (glutamate ionotropic receptor AMPA type subunit 2)
- CLIC3 (CLIC family member 3)
- PRKCD (protein kinase C delta)
- TCN1 (transcobalamin 1)
- KDM5D (lysine demethylase 5D)
- MUC5B (mucin 5B, oligomeric mucus/gel-forming)
- KLF6 (KLF transcription factor 6)
- RABAC1 (Rab acceptor 1)
- WIPI1 (WD repeat domain, phosphoinositide interacting 1)
- 1060P11.3
- CEACAM6 (CEA cell adhesion molecule 6)
- MGLL (monoglyceride lipase)
- CRIP1 (cysteine rich protein 1)
- DNAJC12 (DnaJ heat shock protein family (Hsp40) member C12)
- TCIM (transcriptional and immune response regulator)
- HMGCS1 (3-hydroxy-3-methylglutaryl-CoA synthase 1)
- RNASE1 (ribonuclease A family member 1, pancreatic)
- MSMB (microseminoprotein beta)

Decreased expression (32):
- RRM2 (ribonucleotide reductase regulatory subunit M2)
- RFC3 (replication factor C subunit 3)
- MCM6 (minichromosome maintenance complex component 6)
- CENPU (centromere protein U)
- ABCE1 (ATP binding cassette subfamily E member 1)
- TIMM9 (translocase of inner mitochondrial membrane 9)
- FEZ2 (fasciculation and elongation protein zeta 2)
- ZWINT (ZW10 interacting kinetochore protein)
- IGFBP3 (insulin like growth factor binding protein 3)
- CDC6 (cell division cycle 6)
- CCND1 (cyclin D1)
- EFEMP1 (EGF-like fibulin extracellular matrix protein 1)
- TSPAN4 (tetraspanin 4)
- PCLAF (PCNA clamp associated factor)
- PLK2 (polo like kinase 2)
- NOP56 (NOP56 ribonucleoprotein)
- RRM1 (ribonucleotide reductase catalytic subunit M1)
- CDC25A (cell division cycle 25A)
- FST (follistatin)
- PTGER3 (prostaglandin E receptor 3)
- GINS2 (GINS complex subunit 2)
- HEG1 (heart development protein with EGF like domains 1)
- MCM2 (minichromosome maintenance complex component 2)
- PSPH (phosphoserine phosphatase)
- NQO1 (NAD(P)H quinone dehydrogenase 1)
- TYMS (thymidylate synthetase)
- PCNA (proliferating cell nuclear antigen)
- CTPS1 (CTP synthase 1)
- DTL (denticleless E3 ubiquitin protein ligase adapter)
- MCM3 (minichromosome maintenance complex component 3)
- RFC2 (replication factor C subunit 2)
- XIST (X inactive specific transcript)

Gene set: BRD-A82307304_-666_PC3_24.0_h_10.0_um
